Organism: Rattus norvegicus
Source: Enrichr library DrugMatrix
Set type: genes differentially expressed in rat or human cells and tissues after a compound
Resource: https://ntp.niehs.nih.gov/drugmatrix/

Up-regulated or higher (276):
Acox1 Kmo Hoga1 Popdc2 Pip4p2 Slc22a12 Ppm1b Mrpl30 Cs Paics Nqo1 Iah1 Selenbp1 Ppp4r3a Slco1a8 Sdf2l1 Ak4 Slc13a2 Rrp7a Ubqln1 Eci3 Sert1 Fmnl1 Ephx1 Amacr
Pgrmc1 Psmb7 G0s2 Rab5if Got2 Mrps25 Baat Abcb6 Rock2 Mrps5 Rnf181 Shmt2 Mgst1 Bmp4 Vegfa Gss Med1 Usp5 Hand1 Gsr Srrm2 Tpp1 Lhpp Scn4a Mmp2
Acadm Dhtkd1 Ndrg1 Ugp2 Perp Rere Chordc1 Cryab Gstm1 Gsta3 Ltn1 Fah UGT1A6 Dusp2 Atp1b1 Pklr Hcfc1r1 Pck1 Camk2n1 Hrg Faap24 Chdh Srsf5 Bud31 Adrm1 Prlr
Abcc2 Uxt Hipk2 Ces1c Nat8f3 G6pc1 Tmem205 Clk4 Gldc Abi1 Enpep Tmem150a Wnk1 Ugt2b15 Sptbn1 Pnpla2 Rnf5 Cldn7 B3GNT1 Hk1 Sorbs1 Fmo3 Mgat3 Prph Ren
Hmga2 Srxn1 Pxmp4 Csad Snx3 Hspa5 Agtrap Klk1b3 Rbbp7 G6pd Abcc4 Hibadh Rps3a Taldo1 Tmbim6 Tpt1 Adora3 Bdh2 Ftcd Slc48a1 LOC103690178 Pecr Acat1 Trio Canx
Slc40a1 Rps8 Igfbp3 Hadh Mtarc2 Hsd11b2 Nr1h3 Pccb Serp1 Smad5 Sod2 Slc22a18 Cops6 Tmt1a Adtrp Pabir1 Dapk1 Pgap6 Ctsd Hmox1 Ibsp Coprs Pgk1 Adi1 Slc6a13
Rufy3 Nptxr Cbs Defb1 Tbce Thnsl2 Mgp Eps8 Rps11 Slc25a10 Dynll2 Ddit4l Mpnd Hspe1 Glod5 Ugt2b7 Alas1 Tfrc Me1 Crym Lamp1 Inhbe Tacr1 Pdia3 Park7
Wfdc2 Acaa2 Tardbp Ces1e Slc25a25 Nfib Csde1 Cyp4a8 Mcrip2 Banf1 Xdh Brd2 Slco1a1 Bag3 Il33 Slc38a3 Tnf Ptgr1 Id3 Mrpl53 Slc6a18 Cpq Gstt3 Ciapin1 Glyatl2
Usp2 Psmd4 Zfand6 Bcap31 Acadvl Man2c1 Sdcbp Minpp1 Tubb4b Atp5f1a Ugdh Kcna2 Pbld1 Sod1 Vdr Rhcg Dmgdh Decr1 Akr1b15 Ghdc Prdx1 Lage3 Slc17a5 Pacsin2 Xylb
Psmd2 Agxt2 Tnfsf13 Chst10 Cpd Akr7a3 Creg1 Upb1 Osgin1 Kmt5a Ndufs7 Slc25a52 Tcp1 Hspa8 Manf Psma1 Serpini2 Afg3l2 Son Capn15 Vps51 Rida Atp6v1h Mccc1 Dgat2
Isg20l1 Etfb Src Gstt1 Hpn Mapt Ubr4 Ccng1 Acyp1 Clcn1 Tmlhe Esd Cyb5a Larp4b RT1-Da Alas2 Pold4 Gstp1 LOC120102456 Sars1 F3 Cyp2e1 Acaa1b Cox19 Alpk3

Down-regulated or lower (324):
Aadat, Abhd17c, Acly, Acp5, Acss2, Adamts1, Adss2, Auh, Ahcy, Akap17a, Akr1a1, Akr1b1, Aldh16a1, Aldh6a1, Anapc4, Anapc5, Anpep, Anxa1, Anxa5, Apcs, Apoe, Apoo, Arf4, Arid2, Arl2bp,
Aspa, Atp5f1c, Atp5f1d, Atp5mc1, Atp5mc2, Atp5mc3, Atp5pb, Atp5po, Atp6ap2, Atp6v1a, Bckdhb, Bex3, Bkgd, Bri3, Bsg, Btf3, C13h1orf115, C1h11orf58, Ca2, Calb1, Calm2, Calm3, Calml4, Cavin3, Ccn2,
Cdc50a, Cdh1, Cdkn2c, Cela1, Cfl1, Cggbp1, Churc1, Ciao2b, Cib1, Cisd1, Clcnka, Clp1, Cmbl, Cog2, Col4a1, Col4a5, Commd9, Cope, Cops4, Cops9, Copz1, Cotl1, Cox5a, Cox7b, Crtap,
Cryz, Csrp1, Cstb, Ctsl, Cwc27, Cxxc5, Cycs, Dcn, Degs1, Dek, Depp1, Dgkg, Dio1, Dnajc9, Dpp4, Dpp7, Dram2, Dstn, Dus1l, Dusp3, Dusp7, Egln1, Ehd1, Eif4g2, Eln,
Emc10, Epcam, Exosc5, Fahd2a, Fam76a, Fbh1, Fbxo9, Fcgrt, Fem1b, Fhl1, Flna, Fmo1, Fn3k, Folr1, Fth1, Fxyd2, G3bp2, Gabarap, Galnt11, Gamt, Gatm, Gc, Gclc, Gclm, Gda,
Gdi2, Glmp, Glul, Gpm6a, Gpx3, Grhpr, Guk1, H1f0, Haao, Hao2, Hexa, HIST1H4B, Hmgb1, Hmgn1, Hnmt, Hnrnpk, Hsbp1, Ifngr1, Igfbp5, Irf2bpl, Isyna1, Itm2c, Khk, Kifc1, Klf9,
Pnp, Krt7, Lamtor1, Laptm4b, Ldha, Ldhal1, Ldhb, Lrp2, Lrpap1, Ltap1, Lyplal1, Lyz2, Mat2b, Mgat4b, Mif, Mpc1, Mrfap1, Mrpl15, Msrb1, Mtch2, Mtmr10, Myh9, Ncbp1, Ndufa5, Ndufb11,
Ndufb8, Nedd4, Nek7, Nherf1, Nid2, Nnt, Npc2, Npm1, Nr0b2, Nrep, Nsa2, Odc1, Ostf1, Pacc1, Pah, Pawr, Pcbp1, Pcolce, Pdzk1ip1, Pex5, Pgam1, Phb2, Picalm, Pitpnb, Pkig,
Plac8, Plau, Plekhb2, Pmm2, Ppfibp1, Ppp1r18, Prc1, Prelid1, Prodh2, Psat1, Psph, Ptcd3, Ptgds, Pttg1ip, Pyroxd2, Rab11a, Rab11fip5, Rab17, Rab29, Rack1, Rarres2, Rbp1, Retreg1, Retsat, RGD1565889,
Rin2, Rnps1, Rpl10, Rpl10a, Rpl23, Rpl39, Rpl6, Rps10, Rps15, Rps19, Rps20, Rps6, Rpsa, Rraga, Rtl8a, S100a1, S100a4, Sae1, Sc5d, Scnm1, Sdhb, Sdhd, Sec11a, Selenoh, Selenop,
Selenow, Sephs1, Sephs2, Septin2, Septin4, Sesn1, Slc22a1, Slc22a2, Slc25a3, Slc25a30, Slc25a36, Slc25a4, Slc35b3, Slc37a4, Slc38a2, Slc3a1, Slc4a4, Slc66a2, Slc7a7, Slc7a9, Smpd1, Snrpb, Snw1, Snx5, Snx6,
Sparc, Spon1, Spp1, Spp2, Stat3, Stmn1, Sult1c2a, Sumo3, Sypl1, Tagln, Tagln2, Tceal9, Tff3, Tgm2, Tgoln2, Timm17a, Tmem134, Tmem14c, Tmem223, Tmem256, Tmem50a, Tnc, Tnfrsf9, Tns1, Tpm4,
Tprg1l, Trim35, Tsc22d1, Tspan3, Tst, Tubb5, Txnip, Uap1l1, Ube2b, Umod, Uqcrh, Urod, Use1, Vdac3, Vim, Vkorc1, Wapl, Washc3, Wdr13, Wls, Zfp36l1, Zfp36l2, Zfx, Zfyve21

Gene set: Auranofin-33 mg/kg in CMC-Rat-Kidney-1d
